Set: LJP006 HCC515 24H-palbociclib-0.12
Species: Homo sapiens
Database: Enrichr library LINCS L1000 Chem Pert
Set type: genes differentially expressed after treatment with a drug or compound
Resource: https://clue.io/

Up-regulated or higher (49):
- ADAMTS5 (ADAM metallopeptidase with thrombospondin type 1 motif 5)
- APOD (apolipoprotein D)
- ARHGAP29 (Rho GTPase activating protein 29)
- ATP1B1 (ATPase Na+/K+ transporting subunit beta 1)
- BCL11A (BCL11 transcription factor A)
- BICC1 (BicC family RNA binding protein 1)
- BLNK (B cell linker)
- CCND2 (cyclin D2)
- CD59 (CD59 molecule (CD59 blood group))
- DDX17 (DEAD-box helicase 17)
- DEFB1 (defensin beta 1)
- EIF5A (eukaryotic translation initiation factor 5A)
- FYB1 (FYN binding protein 1)
- GLS (glutaminase)
- GSN (gelsolin)
- H2AC6 (H2A clustered histone 6)
- HLA-DQA1 (major histocompatibility complex, class II, DQ alpha 1)
- HLA-DQB1 (major histocompatibility complex, class II, DQ beta 1)
- HSP90B1 (heat shock protein 90 beta family member 1)
- IGFBP5 (insulin like growth factor binding protein 5)
- KAT6B (lysine acetyltransferase 6B)
- LPAR6 (lysophosphatidic acid receptor 6)
- LXN (latexin)
- ME1 (malic enzyme 1)
- MINDY1 (MINDY lysine 48 deubiquitinase 1)
- MXRA5 (matrix remodeling associated 5)
- MYLK (myosin light chain kinase)
- NEBL (nebulette)
- NPC1 (NPC intracellular cholesterol transporter 1)
- NRP1 (neuropilin 1)
- PERP (p53 apoptosis effector related to PMP22)
- PIK3IP1 (phosphoinositide-3-kinase interacting protein 1)
- PIK3R3 (phosphoinositide-3-kinase regulatory subunit 3)
- PXDN (peroxidasin)
- RAB11FIP1 (RAB11 family interacting protein 1)
- RETREG1 (reticulophagy regulator 1)
- S100P (S100 calcium binding protein P)
- SOCS2 (suppressor of cytokine signaling 2)
- STK39 (serine/threonine kinase 39)
- TGFBR2 (transforming growth factor beta receptor 2)
- TM4SF1 (transmembrane 4 L six family member 1)
- TMPRSS2 (transmembrane serine protease 2)
- TOX3 (TOX high mobility group box family member 3)
- TPD52 (tumor protein D52)
- TPM2 (tropomyosin 2)
- TRPM4 (transient receptor potential cation channel subfamily M member 4)
- VLDLR (very low density lipoprotein receptor)
- ZMIZ1 (zinc finger MIZ-type containing 1)
- ZNF91 (zinc finger protein 91)

Down-regulated or lower (96):
CENPA, SERPINA1, KIF18B, NEIL3, NCAPD2, E2F8, TMSB15A, GTSE1, TYRP1, TROAP, CENPE, SPC25, MAD2L1, OIP5, CCNB2, CDKN3, BUB1B, CDCA8, FOXM1, BUB1, ESPL1, SCGB2A1, HMGB2, KIF4A, PDZK1,
TPX2, CDC42EP3, NES, RACGAP1, CDCA3, AURKB, STIL, KIF20A, MFAP2, CEP55, CPB1, PBK, ALOX5, ANP32E, PLAC8, KIF14, GRIA2, MKI67, SKP2, NCAPG, TTK, NCAPH, CCNF, PDLIM3, EXO1,
HEY1, HMMR, DEPDC1, PRC1, PLK4, YKT6, ASF1B, BIRC5, DERA, MCUB, PLK1, NCAPG2, SPAG5, CDK1, HJURP, SLC4A4, KIF11, CCNA2, SAP30, H2AZ1, CENPF, PTTG1, GPER1, GJA1, DLGAP5,
GINS2, NUSAP1, KIF18A, KIF23, PSRC1, NDC80, DBF4, TRIP13, CIT, NEK2, RBP1, KIF15, ASPM, TACC3, TOP2A, NSD2, HMGB3, GATA2, TK1, AURKA, CDC20
